Organism: Homo sapiens
Source: Enrichr library LINCS L1000 Chem Pert
Set type: genes differentially expressed after treatment with a drug or compound
Resource: https://clue.io/

Up-regulated or higher (83):
CCR3, ARIH1, CD81, GYG2, CD320, FAM184A, EIF3K, AP3S2, BNC2, ATXN2L, GMPPA, XPNPEP3, CHD3, BID, CDK13, PCM1, ADIPOR1, FAM53C, UBE2C, RETREG2, RFC5, PTPRF, ATF4, PPP1R14D, DPT,
EPRS1, HEXB, APMAP, ARAP2, CEP104, ATP6V0E1, SMC1A, BBS4, FUBP1, DNASE1L2, GNG5, DNAH3, MELK, CUL9, CSN3, AP2B1, BUB1B, GGT1, ABCA1, ARMC6, TMEM50A, RPS5, UTP25, XPNPEP1, H2BC8,
HLA-DRA, CREB1, ADRA1A, CDC5L, GLP2R, GAS2, AVIL, CUL5, FMO3, DHX15, DSP, RUVBL1, FRMPD4, CASKIN2, GJA5, OXA1L, ELK4, CTSE, ACOX1, GTPBP8, ASF1B, ZWINT, ANKRD1, ACAP1, ASB6,
CRIM1, DLGAP4, NOSIP, APOBEC3G, HSPH1, ABCB8, APOOL, POLD4

Down-regulated or lower (45):
- C11orf71 (chromosome 11 open reading frame 71)
- NKAPD1 (NKAP domain containing 1)
- WEE1 (WEE1 G2 checkpoint kinase)
- MTF2 (metal response element binding transcription factor 2)
- CYP4A11 (cytochrome P450 family 4 subfamily A member 11)
- SMAD3 (SMAD family member 3)
- BAX (BCL2 associated X, apoptosis regulator)
- CCDC92 (coiled-coil domain containing 92)
- NIBAN1 (niban apoptosis regulator 1)
- HAUS7 (HAUS augmin like complex subunit 7)
- CR2 (complement C3d receptor 2)
- ARTN (artemin)
- GALR3 (galanin receptor 3)
- CD164 (CD164 molecule)
- PRCP (prolylcarboxypeptidase)
- DNAJB1 (DnaJ heat shock protein family (Hsp40) member B1)
- ANKRD2 (ankyrin repeat domain 2)
- CFAP298 (cilia and flagella associated protein 298)
- CNTFR (ciliary neurotrophic factor receptor)
- HNRNPA3 (heterogeneous nuclear ribonucleoprotein A3)
- ZNF451 (zinc finger protein 451)
- OGDH (oxoglutarate dehydrogenase)
- CENPS (centromere protein S)
- ERG (ETS transcription factor ERG)
- IFT81 (intraflagellar transport 81)
- CD47 (CD47 molecule)
- CTBP2 (C-terminal binding protein 2)
- RAB27A (RAB27A, member RAS oncogene family)
- HCK (HCK proto-oncogene, Src family tyrosine kinase)
- NR2E3 (nuclear receptor subfamily 2 group E member 3)
- ADCK2 (aarF domain containing kinase 2)
- GZMK (granzyme K)
- BBS7 (Bardet-Biedl syndrome 7)
- CPA2 (carboxypeptidase A2)
- APOA1 (apolipoprotein A1)
- BCKDHB (branched chain keto acid dehydrogenase E1 subunit beta)
- JUN (Jun proto-oncogene, AP-1 transcription factor subunit)
- NOS2 (nitric oxide synthase 2)
- MPP3 (MAGUK p55 scaffold protein 3)
- GPD2 (glycerol-3-phosphate dehydrogenase 2)
- CDK16 (cyclin dependent kinase 16)
- HPCA (hippocalcin)
- KRT31 (keratin 31)
- PVR (PVR cell adhesion molecule)
- COX7C (cytochrome c oxidase subunit 7C)

Set: CPC002 HA1E 24H-api-2-10.0
